Set: JAK1 DRUGINHIBITION MOUSE GSE38335 SAMPLE 1940
Species: Mus musculus
Database: KEA3, kinase perturbations GEO library
Content: genes that change after a single kinase is perturbed (GEO study)

Genes (341):
Sco2, Fndc3a, Mrto4, Mc1r, Mcrip2, Frmd6, Cd69, Zfp36, Srm, Gzmb, Dusp6, Pprc1, Txnrd3, Slc16a6, Nop16, Fosl1, Slc11a1, Snhg26, Cxcr2, Irf2bpl, GM19773, Trim16, Bhlhe40, Selp, Plaur,
Rcor2, Rrp8, Zfp296, 2010109K09Rik, Dok2, 1110002E22Rik, Alox12, Pgs1, Tnfsf14, Tnfrsf21, Mtap, Ly75, Plxdc2, Slc25a32, Noc2l, Chchd4, Tln1, Pim1, Pdss1, Fes, Tnfaip8, Gnl3, Spred1, Dusp5, Urb2,
Rrp12, 2310001H17Rik, Gimap5, Sinhcaf, Aopep, Hsh2d, C330006P03Rik, Kti12, Ankrd13b, Usp36, Riox1, Pelo, Rrs1, Podxl, Pim2, Furin, Pdcd1lg2, Gtpbp4, Yrdc, Dctd, Ca12, Etv5, Eps8, Stat3, Ifrd1,
Adat2, Slc1a5, Slco4a1, Tspan5, AI956758, Trmt61a, Nfkbid, Gpatch4, Serinc2, Cltrn, Eif2b3, Enah, Blcap, Utp14a, Pilrb1, Cebpb, Ikzf2, Rrp1b, Tbrg4, Nolc1, Ccnb1ip1, Dock5, Il23a, Serpinb9, Plec,
Hilpda, Irf5, A030007N12Rik, Celf4, Olfm3, Nhlrc1, Zswim7, GM3626, Slc6a4, Map2k3os, Tlcd2, St6galnac4, Neb, Rnf183, Fat2, Nrp, Ptpn4, Etv6, Ppan, Pop1, Ralgapa2, Serpinb1a, Rhoq, Usp17la, Irf9,
Prag1, Tnf, Abcb9, Junb, Rin1, Gfod1, Csf2rb, Rrp9, Ptgs1, Morrbid, Lpxn, Dyrk3, Dnmt3l, Mir155, Dusp4, Ston2, Syne3, Nfkbiz, Osm, Nxn, F2rl2, Sorbs1, Tyw3, Eif4e, Ddx31,
Phykpl, Ctrl, Gm10036, Lrp12, 5033423O07Rik, Csrnp1, Zfp593, 5033430I15Rik, Inpp5a, A130078K24Rik, Tgtp1, Padi2, Socs3, Yars2, Tsr1, Zfp109, Mir1949, Dnd1, Axl, Apobr, Hk2, Peg12, Mapkapk3, Polr1g, Btla,
Mybbp1a, Icam1, Slc19a1, Grwd1, Hs6st1, Tgfb1, 9630010G10Rik, 4930581F22Rik, Bend3, Dusp2, Tspan4, Elac2, Dph2, Tpst2, Mex3a, Igf2bp2, Snhg16, Lrp8, Egr2, Nupr1, Txnrd1, Tmem51, Fitm2, Mak16, Polr1b,
Nfil3, Bysl, Rasa2, Wdr43, Hmox1, Eif1a, Nop2, Gm9484, LOC100505026, Slc12a4, Id1, Nek6, Chsy1, Il4ra, Exosc1, Cdk18, Spp1, LOC100504828, Cish, Serpina3g, Ier3, Kctd15, Arid5a, Kcnn4, 2610318N02Rik,
Zbtb12, 9630019E01Rik, Gm5879, Tmem185b, Gemin4, Tnfrsf9, Tns1, Atf6, Pdlim5, Mars2, Tnfrsf12a, Pus7l, Arf2, Dusp14, D3Ertd740e, Dlx1, Mir17hg, AIM1, Foxn2, Adgre1, Snhg17, Zfp451, Muc20, Bbs12, Adam8,
Stk40, Pank3, Npm3-ps1, Dock10, Ddi2, Myc, Cdr2, Pex11a, Surf6, Apoe, Trib3, Adora3, Utp4, Polr3d, Btbd19, Id2, Fam185a, Fosl2, Flt3l, Noc3l, Bzw2, Zbtb38, Fgl2, Noct, Emilin2,
Syt16, Kcnk5, Rab20, Mrps18b, Lamc1, Snx24, C80425, Clec2i, Pwp2, Il34, Ccnd2, Wdr89, Gm17586, Nsf, Eya2, Pak6, 5430414B19Rik, Ikzf4, Cd53, Klf16, Tatdn2, Rhbdf2, Rtn4, D8Ertd56e, Ptgir,
Hgh1, Bcl2, Septin9, LOC433197, Sbno2, Ccdc86, Niban2, BB166591, Fpgs, Serpine1, LOC102633824, Ccdc137, Ier2, Egr3, Ndufaf4, Fos, Gda, Capn2, Antxr2, Tbxas1, Timm9, Tfap4, 2410002F23Rik, Aoc3, Dusp7,
Eef1e1, Gvin1, Wdr77, Hmga1b, Slc5a6, D16Ertd472e, Arv1, Osbpl3, Tgm1, Dnajc27, Man1a, 1810006J02Rik, Knop1, Add2, Gm3924, Nle1
